Gene list: CPC019 A549 24H-BRD-K77480336-10.0
Species: Homo sapiens
Database: Enrichr library LINCS L1000 Chem Pert
Set type: genes differentially expressed after treatment with a drug or compound
Resource: https://clue.io/

Up-regulated or higher (85):
ABL1, ABR, ACKR4, ACTG1, ALDH8A1, AMOT, ANAPC5, ANXA11, AOX1, APOE, ARHGAP25, ARHGAP28, ARHGEF7, ARPC4, ATF5, ATMIN, ATP6V0A1, ATP6V0C, BECN1, BMAL1, CACYBP, CCL18, CDH3, CLCN7, CMC2,
COPS8, CREBBP, CTSZ, DCAF17, DCHS2, DCLK1, DCTD, DDIT4, DDX19A, DGCR6L, DNAH3, DNAJC12, DPT, DRD1, DSG2, ERAP1, ERBB3, ETS2, FBXO24, FYN, FZD9, GABRB3, GCLC, GDF10, GNG5,
GNL3L, GSDME, GUCY1B1, GUCY1B2, HERC5, HOOK2, HTR5A, HUS1, IFT122, IGHA1, INTS9, KRT31, LIMCH1, MISP, NAXD, NOL3, NOSIP, NOTCH1, NPM1, NRG1, OAT, PGRMC1, PREPL, PSMB10, RASGRF1,
SLC25A46, TATDN2, TCP10L3, THRA, TRAPPC11, VWA7, ZWILCH, ZWINT, ZXDB, ZXDC

Down-regulated or lower (88):
ACTB, ANKHD1, ANKLE2, APAF1, ARHGAP26, ARHGAP35, ARL2BP, ASB1, ASS1, ATF4, ATP5MJ, ATP6V1D, AURKA, C7, CADM4, CAMK2G, CD320, CD47, CD6, CD86, CDH18, CDK10, CDKL5, CEND1, CENPA,
CES3, CHKA, CHRNA4, CIAO3, CIC, CLDN9, COL4A6, COL5A1, CTTN, DAXX, DEGS1, DPF2, EGFR, EIF4EBP1, EIF4G1, ELMO1, FCAR, FERMT2, FGF18, FGFR2, FRAT2, FUBP1, GABRG2, GFI1B, GMPR2,
GNB3, GNPDA1, GPATCH3, GPR25, GRK3, GTF2A1, GUCA2B, GUCY1A2, H2AC8, IFFO1, JMJD6, KIFBP, LAGE3, MMP2, MYL9, NENF, NOL7, NPAS1, NTRK2, OXCT1, PLEKHH3, PLXNA1, PPP2R5D, PRR5, PRX,
PTPRC, PTPRK, RFC2, SERPINB13, SLC22A1, SMYD3, SNHG20, SOX11, STAT5B, TFDP1, TIMM17B, UBR7, UTP25
